# CPC014 MCF7 24H-BRD-K22631935-10.0

Organism: Homo sapiens
Source: Enrichr library LINCS L1000 Chem Pert
Set type: genes differentially expressed after treatment with a drug or compound
Resource: https://clue.io/

Up-regulated or higher (97):
AASS ABCA1 ACAA2 ADAP1 ADGRE5 ADRA1A AKAP13 ALG12 AP2B1 ARMC6 ATP11B ATP2B2 ATRAID CALU CARD8 CCDC30 CEP164 CEP76 CNOT6 CNPPD1 COL16A1 COMMD8 COPZ1 CRIPT CXCR5
CYP1A2 DDB2 DDX31 DICER1 DKFZP434A062 DNMT1 DTNA DXO EAF2 EDEM3 EIF3B ENDOU ENTPD4 FBXO24 FBXO9 FERMT2 GOLGA2 H2BC8 HAVCR1 HSPA13 HTR5A HUNK IFT122 IL16 IMPG1
INHBE ITCH ITGA4 KAT8 KCNA3 KCND3 KCNJ12 KCNK7 LAMP2 LDB3 LILRB3 LOX MAP2K2 MEIS3P1 MT1G MTMR7 MVB12B MYO1F NBR1 NCR3 NOP14-AS1 NOX4 NPR1 NR0B1 NR0B2
NUP133 OGT OR7A5 PBX1 PDE4DIP PGGT1B PLCE1 PLPBP PMEPA1 PRNP PRPF18 PTMA PUF60 SH3BP5 TAPBPL TBC1D1 TRIM13 UBQLN2 ZBTB24 ZWINT ZXDB ZXDC

Down-regulated or lower (104):
RRN3 CASP10 CCDC170 DYNLL1 AKR1C1 DCPS APOC4 ACVRL1 BMAL1 GPR88 CCDC81 HFE TENT4A GSTZ1 ACADL CASP3 SBSPON EGFR FICD ALAD MNAT1 BABAM2 ST3GAL5 ELK4 ATXN7L1
ELAC2 CEP112 DSCR4 ABCC6 NOP14-AS1 ATP2C1 PIP4K2B FBRS DHRS2 CEP135 ACRV1 CIB2 EML3 CHRNG DNAJC4 CIAPIN1 ATP2A3 GAS8-AS1 CCDC33 IFNA2 ADGRE3 ARIH2 CELA2B PRB1 EID1
GORASP2 DMP1 BCLAF1 CTNND1 PTPRC CAPRIN1 ESRRA ATP6V1D PRDX6 FBXW7 BRCA2 GPR161 TMCO1 ARHGAP15 ALDH4A1 DPYD APC2 FRZB GNPDA1 DSP ARHGAP35 ATP9A PTGER4 FGF18 ZNF862
RAB27A DDX19A EFCAB14 ARPP19 ASB1 UTP25 CCDC40 ARRB2 ALDH6A1 CENPC GABRA6 CAPNS1 COL8A1 AGK ASGR2 FBXO11 RAB3GAP1 GNG11 MSH6 TRMT5 DEFB1 PUM2 AP3S2 CALR GUCY1A2
DNAH17 GPX1 TGFBR2 DAXX
